# GPR62 knockdown 96h HCC515

Organism: Homo sapiens
Source: Enrichr library L1000 Kinase and GPCR Perturbations
Set type: genes differentially expressed after knockdown, knockout, mutation or overexpression of the named gene
Resource: https://clue.io/

Up-regulated or higher (300):
ACACA, ADAM2, ADAM5, ADGB, ADIPOR2, AIF1, AKAP4, ANKEF1, APEX1, ARHGEF38, ARID4B, ARL4D, ARPP19, ASIP, ASMT, ATP1B4, ATP2A1, ATP5F1C, ATXN2, ATXN3, BIN2, BLZF1, BMP5, BPY2, BTBD7,
BTF3P11, C2orf68, CABP5, CALCOCO2, CAV1, CAV3, CAVIN2, CCDC28B, CCDC7, CCL27, CCN4, CDC34, CDC73, CDH9, CDK8, CEMP1, CEP104, CEP290, CFAP74, CHEK1, CLOCK, CLUL1, CMA1, CNOT6, CNTN5,
COL3A1, COL4A1, COL4A3, COPA, COX7A2L, CTAGE11P, CTF1, CTNNAL1, CXCL5, CYSLTR1, DAPK2, DBP, DEFB126, DHRS7, DKFZP434C153, DLAT, DNPEP, DRAM1, DRD4, DUT, DVL2, EIF2B5, ERCC5, EXOC2, EXOC6B,
F10, FABP3, FAM106A, FAM90A1, FCGR1A, FCGR1BP, FJX1, FMO6P, FOXE1, FSD1, FSHR, GBX1, GCHFR, GCM1, GFUS, GH2, GIMAP5, GIPR, GLP2R, GLRA1, GLRA3, GNGT1, GNL3L, GOLGA2P5, GON4L,
GPR173, GPR25, GPR39, GPRASP1, GREB1L, GRK1, GRP, GRTP1, GSTM4, GTPBP10, GZMK, H2AC15, H4C7, HAUS2, HAUS6, HCG4, HCRTR1, HIF3A, HIRIP3, HLA-E, HMG20B, HNRNPA3P1, HOXD12, HRAS, HS3ST1,
HSPA12A, HSPB7, HTR7P1, IARS2, IL17A, IL36A, IL36R, IMPG2, INSIG1, ITGA9, ITIH3, ITK, JAG2, JAK3, KCNJ9, KCNK2, KDM4D, KIAA1654, KIF24, KLF10, KLF12, KLHL18, KLK3, KRT35, KRT5,
LDLR, LINC00597, LLPH, LOC100130741, LOC100131298, LOC100287590, LOC100505960, LOC282997, LSS, MAB21L4, MAGEB3, MAGEB4, MCF2, ME1, MEAK7, MECOM, MELK, MEP1B, METTL25B, MMP20, MORC1, MOSPD3, MROH9, MSH4, MTMR7,
MTRF1, MYG1, MYH7, MYH7B, MYL2, MYLK3, N4BP2L2-IT2, NAT10, NOX3, NPTN, NRTN, NTNG1, NTRK3, NUP155, OPRD1, OPRM1, OR1F1, OR2J2, OR7A17, OTOR, OVGP1, P2RX3, PAM, PCDHA2, PCDHB17P,
PCNX2, PCYT2, PDHA1, PGAM2, PGC, PIAS3, PIK3C2G, PKD2L2, PLA2G2E, PLK4, PLP1, PNN, PP14571, PPM1H, PPP1R10, PPP1R11, PRELP, PRO2964, PRR4, PSG3, PSMB10, PSME1, PSORS1C2, PTDSS1, PTH2R,
PURG, RBP3, RNF10, RNF5, ROPN1B, S1PR1, SARS2, SDHA, SELENOF, SEPTIN2, SERPINB9, SF3B1, SFTPA2, SHCBP1L, SHROOM2, SIGMAR1, SIL1, SLC16A10, SLC25A13, SLC27A3, SLC35F5, SLC5A4, SLC6A2, SLIT1, SMAD6,
SMYD2, SNTG2, SOX1, SPACA1, SPIDR, ST13, ST6GALNAC2, SVEP1, SYCE1L, TADA3, TAF1D, TAS2R9, TBX2, TBX4, TCHH, TDP2, TEF, TH, THAP12, THOC5, TIA1, TIMM50, TLE6, TMEM156, TMEM38B,
TMEM40, TMEM43, TPBG, TRPC3, TRPM1, TRPM8, TTC21B, USP49, UTP14A, WARS1, WDTC1, WFDC8, XIAP, XPO4, ZBED5, ZFP30, ZIM2, ZNF157, ZNF268, ZNF484, ZNF493, ZNF536, ZNF675, ZNF767P, ZSCAN2

Down-regulated or lower (300):
NFYC, TOP1, ZFP36, ZBTB7A, PPP1R3C, TNPO3, CDK3, ZFP36L1, TTC38, DMD, HMGXB3, CUBN, RFX2, MEIS1, PUM3, SRF, DLC1, RXRB, PCDHGA3, H2AC17, RPL37, C1orf21, DGKQ, PEX19, STAG1,
NID2, RPL18, AP3D1, H2BC15, USP46, RHEB, SPTBN2, PABPN1, INCENP, LOC79015, SOCS5, PML, ZNF839, AGRN, KIAA0319L, NFX1, SCG2, NEURL1, SLC38A1, ATP6V1H, SGK2, SCLY, WDR55, NCKIPSD, SEC14L5,
MTA1, PAX6, ABHD8, PRLH, AGPAT3, CD180, SNX29, COX17, GGA1, ADAM22, PHLPP1, ACADS, CD59, RPLP1, PXDN, SLC19A1, IGSF3, NPFFR1, UIMC1, NME3, RCC1, PPARG, SLC16A2, APOC3, CCDC9,
PPY, ACOX3, ICOSLG, PALB2, GSK3B, BET1, MTMR1, HS6ST1, ADAM20, PPP1R13L, DNMT1, RPS7, CCDC87, NOS1, CCDC15, PFDN6, DAB2, CEACAM5, UBAP2L, CAPRIN1, SSX5, PTPN9, CTC1, CIDEA, NOP16,
SULT1E1, SLC6A6, LRRFIP2, MAP3K12, RHO, BPTF, ZC4H2, CTNS, RAB35, IL17RC, IRGQ, HYDIN, MOCS3, MPRIP, ZFHX4, LAD1, EOLA1, PTPRT, POLR2G, RAB27A, EML1, PPM1G, SBNO2, FRS3, FBXO38,
GDF11, MAGOH2P, GRIN2C, SETD1A, SRRM1, E2F4, LRP4, ANXA2P2, AMH, TPP1, KCNJ14, CABIN1, ELP3, TBC1D16, ZSCAN5A, RECQL5, SIRT6, WNT8B, GALR3, SPTB, CNPPD1, GREM2, CTSD, RORC, GORASP1,
NOL6, SLC11A2, ZDHHC24, RAPGEF1, ADH6, FAM120C, TNFRSF11A, BCLAF1, ZNF335, ARHGEF1, ZNF592, PCDHB1, RPS27, EMC6, GATA4, WWP2, SLC35F6, RGS6, NT5E, ASAP2, FZR1, KANSL3, BCAP29, FAM153A, DNAJC17,
HOXB3, RGL2, CYP20A1, CD68, ASAP3, IFT122, MCM3AP, CTNNA1, CUL4B, MICU1, CFAP410, KIAA0894, NUP214, PSMA7, PBX2, ARHGEF15, MADD, YJU2, RPS17, ABCB11, ATP5PB, DNAJC3, TMEM127, HSD17B4, DIO2,
TBL2, ZNF197, GUCY2C, CLN6, SIRAL2, FAM20B, SEMA4F, TP73, DNAJB12, UBE2O, FNBP4, INTS12, LOC155060, ATG14, KCNE5, ACAD10, RPS15A, OGFOD1, URB1, SHMT2, PIK3C2B, DOLK, MXD3, PPP3R1, PRPF18,
CACNA2D3, VASP, LYL1, DNAJC16, FASTK, ANGPT4, SALL1, PKD1, FAM182B, TOB2, CHRNA6, TMLHE, SH3BP1, ART1, JMJD1C, CROCCP2, PLK3, MTCH2, PDE8A, CSTF2T, ERLIN1, SLC25A32, SPP1, CCNT1, SPEF1,
PCBD1, NEU2, NUS1P3, FANCC, ADAM12, GPR50, CD3D, PLPP3, TSPAN3, GYPB, KIAA0930, COX10, CNR1, STXBP6, LINC01565, RPA4, CS, TAAR5, PFKFB2, MPP2, VOPP1, RECK, XPO6, EEF1AKMT2, GLP1R,
DUX1, BFSP2, MAST2, MAP3K19, SLC17A5, NUP107, HGS, STX18, VPS33B, APPBP2, SEMA7A, DUOX2, LOC647070, CAPN5, TOP3B, CDX1, STEAP3, LCMT2, CLK2, PFKFB1, NDUFA9, BMP2, G6PC2, HCFC1, SLC5A7
